Set: CPC006 MCF7 24H-geldanamycin-10.0
Species: Homo sapiens
Database: Enrichr library LINCS L1000 Chem Pert
Set type: genes differentially expressed after treatment with a drug or compound
Resource: https://clue.io/

Up-regulated or higher (287):
CHRM3, SLC30A10, COMMD4, RELB, SPACA9, ANXA2P2, PLSCR4, AKT1, CEP68, FERMT2, CSF3R, IGHM, CLPX, NOL3, GAB2, BARX1, MIA2, DCTN5, DDB2, RPA1, PPIG, ECH1, ARF4, AURKA, CYLD,
CSAD, GLRX, APIP, MAGEB2, GNAI2, NAXD, NKAPD1, SPRED2, EPM2A, CYP1A2, ZNF586, AKAP8L, CUL5, BLCAP, FBXO24, SPN, GNL3L, EP400, HCG4B, CLU, ABCC2, GJA4, CALD1, JAG2, ERG28,
CAPN1, DDX4, ZNF451, ZDHHC6, KCNK10, PLSCR2, SPPL2B, HIGD2A, CA12, LOXL1, MELK, CST8, ENDOD1, ADCY9, SOX11, DSG2, HSPH1, PLVAP, L1CAM, DUSP10, FMO5, DUSP9, FGA, AP3S2, RFPL2,
CXCL10, GGPS1, UGDH, NDUFAF5, SYNGR3, C21orf91, CASP6, NPEPL1, GPR37, ALDH3B1, BLK, GOSR1, RASGRF1, CPN1, NOTCH1, SLC29A1, ARL4C, CS, CNOT8, CDH4, HERC5, ARHGAP28, ARHGAP22, ADCYAP1, NCR1,
LIG3, SIKE1, GALNT1, FBXL6, DENR, POLR2I, CSF2, CTAGE11P, FUBP1, MRPL12, POLR2J, COPS8, CYP2A7P1, BLOC1S1, POU5F1P4, ZXDB, SRGN, DPM2, CLCN7, SQLE, CALM1, IQGAP1, ERC2, EPHX2, RIMS2,
NPAS1, CST5, HESX1, ASCL1, DTL, SOD2, ACHE, APOC1, DDR2, IDUA, COL6A1, FOSL2, GTF2H3, ARID4B, AGPAT3, MTHFD2, RFX1, TRIM13, CYP2D6, BLNK, REEP4, IGFBP1, PLXNA1, ADCY3, HOXB8,
ZXDC, VCAM1, TRPV6, TLCD3A, SYNRG, ZWILCH, CYP46A1, CGREF1, WDTC1, CNTN5, ABCE1, CAMK2B, PKP3, RNF34, CRHR2, F11R, CCNA2, TXNRD1, RPL31, NREP, KAT6A, KCNK7, SRC, ZW10, C11orf58,
ITCH, CHRNA2, C1GALT1, PLXNB1, ESR1, PRX, CRK, COQ8A, PSME3IP1, CCT6A, MYLK, RFC5, PPARD, HUS1, CCDC144A, C5, ABCC5, CALM2, KBTBD2, RAB21, INVS, SHC1, RTCB, ENSA, EPN2,
BIRC2, PMM2, TAF6, ADH5, HECA, POLR3F, SLC22A1, PODXL, CDKN2D, SLC38A7, FOXI1, GREM1, DCPH1, CFH, TP53BP1, CALU, IGF1R, DST, GPX3, CLEC4A, FOXC2, SLC3A2, CAPN10, NQO2, SRPK3,
PROS1, CRYZ, DICER1, ZWINT, PLXDC1, ERBB2, RGS5, ASPM, ADAMTS12, CNDP2, TRAP1, AGPAT4, ETV2, CNTLN, SLC30A3, HSP90B1, ENTREP3, INTS9, PTGES, HIGD1B, EIF1AX, CEP135, ELK1, TBC1D9, FADS3,
SCYL3, ESPN, CACNA1D, PDLIM2, DCLK1, LHCGR, ABCC6, AJAP1, RNASEH2A, FAM163A, SUGCT, AKIRIN2-AS1, CHMP1B, HBS1L, BATF, SERPINB13, PKIG, TG, STIMATE, RABL6, GTF2F1, PKLR, EDA2R, CRH, SLC38A6,
PLCB3, AMOT, CRLF1, RPL18, POP5, SSTR3, SPINK2, ATP2C1, ANXA2P1, ZC3H7B, PXMP2, PLS1

Down-regulated or lower (262):
AAGAB, ABCA7, ABCC6, ABHD2, ACAT1, ACBD3, ACOT7, ACTG1, ADAM22, ADGRE3, ADH5, AGFG1, AGFG2, AIF1, AKAP9, AKR1B1, AKR7A3, ALCAM, ALOX12, ALOX12B, ALX4, AMBRA1, AMD1, AMDHD2, ANKEF1,
ANKRA2, ANO10, ANXA2P3, AP1M2, APBA2, APC2, APOBEC1, APOOL, APP, ARAP3, ARF1, ARFIP1, ARHGAP28, ARHGAP29, ARL1, ARNT, ARSJ, ASB4, ASIC4, ASRGL1, ASTN1, ATG2B, ATOX1, ATP2B2, ATP2C1,
ATP6V0E1, ATP6V1D, ATXN2L, BAZ1B, BAZ2A, BCL6, BCLAF1, BFAR, BPI, C22orf31, C2CD5, CABIN1, CACFD1, CADM4, CAPN2, CBS, CBX6, CCDC93, CCL5, CCT3, CCT5, CD177, CD209, CD86, CDC25A,
CDC40, CDC42EP2, CDC6, CDK13, CDK7, CELF1, CEP85, CFLAR, CHI3L1, CHMP6, CLIC3, CLPTM1, CNOT4, CPNE6, CSH1, CSNK1G1, CTNS, CTSC, CTTN, CYB561D2, CYP2W1, DCAF8, DENND3, DGKA, DHODH,
DHX29, DICER1, DIPK2B, DKC1, DLX4, DNAJC1, DNAJC4, DOT1L, DPP6, DSCC1, DTNA, DYNC1I1, DYRK1B, DYRK2, DZIP3, E2F3, EDA, EED, EHMT1, EIF4EBP1, ELP1, ELSPBP1, ESRRA, ETV4, EXTL1,
FAM149B1, FAM8A1, FCGR2C, FER1L4, FGF2, FLI1, FLJ11710, FLNB, FOLH1, FOLR1, FPGT, FRMD4B, FTCD, GABBR1, GABRG2, GABRQ, GARNL3, GART, GAS7, GBP1, GFER, GFRA2, GFRA3, GGTLC1, GH1,
GH2, GIP, GMDS, GOLGA6A, GPC4, GPER1, GPX7, GRAMD4, GRIA3, GRIK3, GRM2, GRM8, GUCY1A2, H2AC4, H2AC6, H3-3B, H6PD, HAUS5, HEBP1, HEMK1, HES1, HGFAC, HLA-DMA, HLF, HLTF,
HPGDS, HS3ST3A1, HSF1, IKBKE, IL27RA, ILF2, INTS13, KAZN, KIAA0753, KIF18B, KXD1, LPGAT1, LRBA, MACF1, MAIP1, MAOB, MAPK13, MICALL1, MNAT1, MRPL19, MYH7, NALF2, NOS2, NPC1, NQO1,
NR3C1, NR3C2, NR4A2, NRAS, NSD2, NSUN6, NT5DC2, NUP133, PAICS, PECR, POLR1HASP, POP4, PPY, PRAF2, PRKACA, PSMG1, PTMA, RAB3GAP1, RAP2C, RFC2, RFX5, RIGI, RPS6, RRP8, RRS1,
SACK1E, SHLD2, SIRAL2, SLC19A4P, SLC45A2, SLF2, SMNDC1, ST3GAL5, SYTL2, TCERG1, TEDC2, THAP11, TIMM9, TJP1, TMEM242, TRAM2, TRAPPC6A, TRIB1, TSPAN4, UBE3C, URI1, WNT6, YWHAB, ZMYM2, ZNF10,
ZNF839, ZNF84, ZNF93, ZNHIT1, ZNRF4, ZP2, ZPBP, ZRSR2, ZSCAN12, ZSCAN16, ZYX, ZZEF1
